Silenced gene: VPS33A
Species: Homo sapiens
Database: CM4AI KOLF21J CRISPRi Gene Perturbation Atlas, Harmonizome

Up-regulated genes (340):
CHIT1 RPL19 ZDBF2 GALNT5 ZC3H6 SNTG2 BTBD19 GRINA TPRG1L TNS2 DBI FGL1 SLC44A4 DIP2B STX3 ZNF503 ZDHHC17 NRG4 SPATA6 NAT16 BSX PTGDR B3GNT7 NFAM1 LOC112694756
MYL2 KLF7 MOS CELA1 RMDN2 TGFBRAP1 JOSD2 DCDC2 SERPINA12 H3C13 CFAP206 HLX HES1 RAB18 NFILZ AOC1 CDC20B CLEC4D CABCOCO1 EDN3 GBP6 IQCJ FUCA2 IGF2R LAMB3
TMEM17 IRF3 PRCD USP32 DHRS9 CLEC2L CIBAR2 HLA-DQA1 GAS2L3 MFSD8 OC90 TFPI ACSM4 LMBR1 C5orf34 ZNF784 GHRHR UGT1A8 SPON1 GINS1 ATP1B1 COXFA4L3 STRIT1 RAX SLITRK1
PLPP1 RAE1 INSM1 LPCAT4 MAEL DDX39A URAD CYSLTR1 TMEM50B SPINK6 NUP210 EDDM3A ZMAT4 PADI1 PHACTR3 WDPCP SMPD3 ACOT12 FTL ITM2B CNBP STX8 CLOCK FTH1 ESYT2
TRPM3 PIH1D2 BICD1 UQCRB TMEM64 HAMP RNF212 NMRK2 POMGNT2 RNF130 ENTREP1 LGALS12 EZH1 FAM171B PCSK9 TBC1D21 HLCS XIRP2 PCDHGA2 LDB2 CD22 CYP26A1 KCNJ15 TIMELESS LCN10
IL21R SRXN1 GLYATL1B NDUFB4 FGFBP3 KCNA6 NHLRC4 ACTL10 SERPIND1 TTLL2 FLI1 PLAAT5 ISM2 TMPRSS11F TCEA1 RNF148 PRMT7 DHH TTC9 SGK3 LDB3 CREB3L3 SUPT6H ZEB2 RIPOR3
HSD17B14 CCN6 NR4A3 PROP1 HEPN1 RPL8 CIROZ SCD ELF4 SEMA6A SQLE MVD FADS2 ETV7 RAB12 SCGN SAT2 RCAN1 SEC14L4 ROBO1 SLC37A2 DND1 PLEKHG7 ENTPD3 MED13
KLF13 ZNF90 ABLIM2 KLK3 ASB16 PDC SERF2 HNF1A IL5 RRAGD MUSTN1 GADD45B GAD1 PXT1 PARD3 RP1L1 FOXD4L5 NUTM2D ABCA6 POTEJ SLC39A5 TNFSF18 HPN AQP7B PLLP
ZNF320 CHP1 GRID2 HTR1E ATCAY LY6K GIPC1 ID1 PRR16 APELA CUL7 PLXDC2 GDF9 SERPINB9 CLDN34 ANXA5 PIGX COBL OR9A4 PLAAT3 TBX5 AMDHD1 THEMIS GZMM TLX3
MSANTD1 EEF1A1 ROMO1 C8orf48 AKAP1 ETNK1 FMC1 PRG3 PHLDA2 OSTM1 TMTC1 TRPC4AP PRIM2 MYLK2 TIE1 UGP2 KLHL35 DEPDC4 SLC17A8 ANO3 QRFP PRPH2 PHIP ANGPT2 BRI3
CD274 ACOD1 CFAP97D2 RGS20 CIMIP2B APOBEC3H RPL7A RRAS2 DYNLRB1 OR3A1 CES4A TMEM31 IFNK ZNF35 DNAAF9 FRK APOE CST4 EFCC1 TYR TLR7 RAB2A LURAP1L SCEL KRT17
CGB7 LIPT2 HMGCL ERICH6 DAND5 GEMIN5 VMO1 FPR2 LILRB3 PTAR1 RAB40A EIF3F STING1 HCFC2 MLLT10 PRDM14 SC5D KDR PNPLA7 EXTL1 PKDREJ PRKAR1B MAGI2 LBX2 MT1A
ACLY TMEM167B ARHGDIB RGMB CPNE8 RNASE6 NUTM2A OR1L6 HEPACAM LCN15 ACSS2 PTGER1 PIGQ PNPLA1 OR52N2 NPC2 TNS4 USP9X FADS6 DYNC2I1 CARD16 SHROOM4 MYRFL PRKG1 IQCK
PCDH19 PDYN LRPPRC OR4D9 FZD1 SLC49A4 ITLN1 MALL CHAD AKAP12 CCDC122 UPK1B PNLDC1 SPMIP5 WDFY1
